Organism: Homo sapiens
Source: Harmonizome dataset Tahoe Therapeutics Tahoe 100M Perturbation Atlas
Set type: drug perturbation
Association: gene-drug perturbation associations by differential expression of gene following drug perturbation
Measurement: gene expression by RNA-seq

Increased expression (100):
PHLDA1 LMO7 GAPDH ITGA2 HSP90AB1 EGFR FAT1 LAMC2 TXNRD1 RNF43 EEF2 NCEH1 FHL2 ITPKC ERO1A YAP1 AHNAK TOP1 RPL32 RPLP0 LDHA PDLIM5 VCL PKM RPLP1
RPS18 ITPRID2 RPL26 DUSP4 CLDND1 DSPP LOC112694756 MAN1A1 SGPP2 DSCAM EIF1 BIRC3 PLAUR ZFAND3 LAMB3 CPEB2 TOP2B ANXA11 NR4A1 ATXN1 TBL1XR1 SERPINB1 NFKBIA HNRNPA1 SMAD3
PSMD14 ECT2 UBE2D3 RPS4X SLC7A11 CD55 YBX1 KRT8 SFTPA2 USP6NL ITGB1 CAP1 EVA1C RSL1D1 UBC RALGAPA1 RPL7 RUNX2 ANXA2 CANX TPM3 RAD23B NPM1 ANKRD17 RPL3
OAZ1 ARL6IP1 NAALADL2 YWHAZ RALGPS2 HERC4 HSPA8 MED13 DCBLD2 ARHGAP42 UBN2 RPS17 RPL11 RPL13A SLC4A7 HNRNPA2B1 CDCP1 TJP1 RSRC1 NT5E EEF1A1 SMARCA5 AXIN2 SLC12A2 RPS14

Decreased expression (100):
PTMA CD36 HSP90AA1 ACTG1 IER3 FHIT FRAS1 SYNE2 CUX1 HILPDA NDRG1 FOSL1 PPFIBP1 HDAC2 HMGA2 MGAT5 SLC20A1 IMMP2L AGAP1 NR4A2 RREB1 AKAP12 SCD GBE1 FNDC3B
TPT1 ZFP36L1 SEMA3B ITGB4 CCSER1 RPL34 SEC31A ESYT2 SLC2A1 CALM1 TEAD1 ATRX DIAPH2 TPR S100A10 RPL35A GPC5 RAB6A LCORL SEC63 RBPJ SEPTIN2 FMNL2 SCFD1 SKAP1
EZR EIF5B MPRIP RRM2 MAML2 SERINC5 UBA6 ATP2B1 RAP1B HP1BP3 MARK3 RPL37 RAD51B IGF2 BAIAP2L1 MED13L EPRS1 FHIP1A TCERG1 CD109 FRYL MYO1B CENPF PTK2 FTH1
EXOC4 DNAJC5 DEK CAPN7 RPL37A ZNF292 HNRNPU RPS6KA5 RPL38 TAF1D IGFBP3 CDK5RAP2 CBX3 GLO1 CCT4 EMP1 P4HB ECPAS PRKRIP1 WWOX NAPG KLF5 IGF2BP2 SMC4 USP24

Set: Bestatin (hydrochloride)_SW48
Bestatin (hydrochloride) perturbation in SW48 cell line (Tahoe Therapeutics)
